Gene list: LJP006 PC3 24H-AT-7519-10
Species: Homo sapiens
Database: Enrichr library LINCS L1000 Chem Pert
Set type: genes differentially expressed after treatment with a drug or compound
Resource: https://clue.io/

Up-regulated or higher (139):
- ADA2 (adenosine deaminase 2)
- ADH1B (alcohol dehydrogenase 1B (class I), beta polypeptide)
- AIF1 (allograft inflammatory factor 1)
- ALDH1A1 (aldehyde dehydrogenase 1 family member A1)
- ALDH2 (aldehyde dehydrogenase 2 family member)
- AMFR (autocrine motility factor receptor)
- AQP9 (aquaporin 9)
- ATF3 (activating transcription factor 3)
- ATP6V1D (ATPase H+ transporting V1 subunit D)
- BCAM (basal cell adhesion molecule (Lutheran blood group))
- BECN1 (beclin 1)
- BHLHE41 (basic helix-loop-helix family member e41)
- C5AR1 (complement C5a receptor 1)
- CAMP (cathelicidin antimicrobial peptide)
- CCL18 (C-C motif chemokine ligand 18)
- CCL5 (C-C motif chemokine ligand 5)
- CCL8 (C-C motif chemokine ligand 8)
- CCN1 (cellular communication network factor 1)
- CCN2 (cellular communication network factor 2)
- CD2 (CD2 molecule)
- CD48 (CD48 molecule)
- CD96 (CD96 molecule)
- CDH6 (cadherin 6)
- CES1 (carboxylesterase 1)
- CFB (complement factor B)
- CFI (complement factor I)
- CHI3L1 (chitinase 3 like 1)
- CILP (cartilage intermediate layer protein)
- CLEC4A (C-type lectin domain family 4 member A)
- CLEC7A (C-type lectin domain containing 7A)
- CLU (clusterin)
- COL11A1 (collagen type XI alpha 1 chain)
- COL5A2 (collagen type V alpha 2 chain)
- COL9A3 (collagen type IX alpha 3 chain)
- COXFA4L2 (cytochrome c oxidase hypoxia associated subunit FA4L2)
- CPVL (carboxypeptidase vitellogenic like)
- CSF2RB (colony stimulating factor 2 receptor subunit beta)
- CXCL10 (C-X-C motif chemokine ligand 10)
- CXCL13 (C-X-C motif chemokine ligand 13)
- CXCL8 (C-X-C motif chemokine ligand 8)
- CYBRD1 (cytochrome b reductase 1)
- DIRAS3 (DIRAS family GTPase 3)
- DUSP1 (dual specificity phosphatase 1)
- EGR1 (early growth response 1)
- EGR3 (early growth response 3)
- EIF5A (eukaryotic translation initiation factor 5A)
- ENPP2 (ectonucleotide pyrophosphatase/phosphodiesterase 2)
- EPHX1 (epoxide hydrolase 1)
- FBN1 (fibrillin 1)
- FGFR3 (fibroblast growth factor receptor 3)
- FMO2 (flavin containing dimethylaniline monoxygenase 2)
- FOLR1 (folate receptor alpha)
- FOS (Fos proto-oncogene, AP-1 transcription factor subunit)
- FOSB (FosB proto-oncogene, AP-1 transcription factor subunit)
- FPR3 (formyl peptide receptor 3)
- FYB1 (FYN binding protein 1)
- G0S2 (G0/G1 switch 2)
- GADD45B (growth arrest and DNA damage inducible beta)
- GLUL (glutamate-ammonia ligase)
- GPR183 (G protein-coupled receptor 183)
- GPX3 (glutathione peroxidase 3)
- GSTA1 (glutathione S-transferase alpha 1)
- H1-2 (H1.2 linker histone, cluster member)
- H2BC8 (H2B clustered histone 8)
- HCAR3 (hydroxycarboxylic acid receptor 3)
- HEG1 (heart development protein with EGF like domains 1)
- HLA-DMA (major histocompatibility complex, class II, DM alpha)
- HLA-DPB1 (major histocompatibility complex, class II, DP beta 1)
- HLA-DQA1 (major histocompatibility complex, class II, DQ alpha 1)
- IDO1 (indoleamine 2,3-dioxygenase 1)
- IGFBP2 (insulin like growth factor binding protein 2)
- IGFBP3 (insulin like growth factor binding protein 3)
- IGHMBP2 (immunoglobulin mu DNA binding protein 2)
- IL2RG (interleukin 2 receptor subunit gamma)
- ITM2A (integral membrane protein 2A)
- JUN (Jun proto-oncogene, AP-1 transcription factor subunit)
- KCNJ15 (potassium inwardly rectifying channel subfamily J member 15)
- KCNJ2 (potassium inwardly rectifying channel subfamily J member 2)
- LAMP3 (lysosome associated membrane protein 3)
- LCN2 (lipocalin 2)
- LMO4 (LIM domain only 4)
- LRRC17 (leucine rich repeat containing 17)
- LYN (LYN proto-oncogene, Src family tyrosine kinase)
- MEOX2 (mesenchyme homeobox 2)
- METRN (meteorin, glial cell differentiation regulator)
- MINDY1 (MINDY lysine 48 deubiquitinase 1)
- MMP9 (matrix metallopeptidase 9)
- MSRA (methionine sulfoxide reductase A)
- NR4A1 (nuclear receptor subfamily 4 group A member 1)
- NTS (neurotensin)
- ORM1 (orosomucoid 1)
- PDZK1 (PDZ domain containing 1)
- PECAM1 (platelet and endothelial cell adhesion molecule 1)
- PRKCQ (protein kinase C theta)
- PRSS21 (serine protease 21)
- PSPH (phosphoserine phosphatase)
- RARRES2 (retinoic acid receptor responder 2)
- RBP1 (retinol binding protein 1)
- RELB (RELB proto-oncogene, NF-kB subunit)
- RETREG1 (reticulophagy regulator 1)
- RGL1 (ral guanine nucleotide dissociation stimulator like 1)
- RGS1 (regulator of G protein signaling 1)
- RGS16 (regulator of G protein signaling 16)
- RPL37A (ribosomal protein L37a)
- RRAGD (Ras related GTP binding D)
- S100A1 (S100 calcium binding protein A1)
- SCG2 (secretogranin II)
- SCG5 (secretogranin V)
- SCGB1A1 (secretoglobin family 1A member 1)
- SDC2 (syndecan 2)
- SELENOP (selenoprotein P)
- SERPINA5 (serpin family A member 5)
- SERPINF1 (serpin family F member 1)
- SFRP4 (secreted frizzled related protein 4)
- SH2D1A (SH2 domain containing 1A)
- SH3GL3 (SH3 domain containing GRB2 like 3, endophilin A3)
- SLC16A7 (solute carrier family 16 member 7)
- SLPI (secretory leukocyte peptidase inhibitor)
- SNX10 (sorting nexin 10)
- SOD2 (superoxide dismutase 2)
- SSR3 (signal sequence receptor subunit 3)
- STAB1 (stabilin 1)
- SULT1C2 (sulfotransferase family 1C member 2)
- TBX2 (T-box transcription factor 2)
- TCF4 (transcription factor 4)
- TIMP3 (TIMP metallopeptidase inhibitor 3)
- TLR4 (toll like receptor 4)
- TMEM14B (transmembrane protein 14B)
- TMT1A (thiol methyltransferase 1A)
- TNFAIP3 (TNF alpha induced protein 3)
- TNFSF10 (TNF superfamily member 10)
- TRAC (T cell receptor alpha constant)
- TRBC1 (T cell receptor beta constant 1)
- TUSC3 (tumor suppressor candidate 3)
- UCHL1 (ubiquitin C-terminal hydrolase L1)
- USP6NL (USP6 N-terminal like)
- VAV3 (vav guanine nucleotide exchange factor 3)
- VNN1 (vanin 1)
- WT1 (WT1 transcription factor)

Down-regulated or lower (72):
- MARCKS (myristoylated alanine rich protein kinase C substrate)
- CRYBG1 (crystallin beta-gamma domain containing 1)
- DDX3Y (DEAD-box helicase 3 Y-linked)
- YTHDF1 (YTH N6-methyladenosine RNA binding protein F1)
- KRT19 (keratin 19)
- AHNAK (AHNAK nucleoprotein)
- KPNA2 (karyopherin subunit alpha 2)
- ADO (2-aminoethanethiol dioxygenase)
- DKK1 (dickkopf Wnt signaling pathway inhibitor 1)
- PSMD11 (proteasome 26S subunit, non-ATPase 11)
- CXCL14 (C-X-C motif chemokine ligand 14)
- TFAP2C (transcription factor AP-2 gamma)
- DNAJB1 (DnaJ heat shock protein family (Hsp40) member B1)
- PPP3CA (protein phosphatase 3 catalytic subunit alpha)
- CDCA4 (cell division cycle associated 4)
- NET1 (neuroepithelial cell transforming 1)
- HMGCS1 (3-hydroxy-3-methylglutaryl-CoA synthase 1)
- TUBB2A (tubulin beta 2A class IIa)
- KCNK1 (potassium two pore domain channel subfamily K member 1)
- SLC38A2 (solute carrier family 38 member 2)
- MTERF3 (mitochondrial transcription termination factor 3)
- SMAD3 (SMAD family member 3)
- TOB1 (transducer of ERBB2, 1)
- TNFRSF21 (TNF receptor superfamily member 21)
- MAPK6 (mitogen-activated protein kinase 6)
- KDM5D (lysine demethylase 5D)
- PEG10 (paternally expressed 10)
- SATB1 (SATB homeobox 1)
- CTBP2 (C-terminal binding protein 2)
- BLCAP (BLCAP apoptosis inducing factor)
- SUV39H1 (SUV39H1 histone lysine methyltransferase)
- TXLNA (taxilin alpha)
- SDC1 (syndecan 1)
- RPS4Y1 (ribosomal protein S4 Y-linked 1)
- ITGA6 (integrin subunit alpha 6)
- CRABP2 (cellular retinoic acid binding protein 2)
- TUBB3 (tubulin beta 3 class III)
- GDF15 (growth differentiation factor 15)
- CCNA2 (cyclin A2)
- NOL11 (nucleolar protein 11)
- EPS8 (EGFR pathway substrate 8, signaling adaptor)
- RRS1 (regulator of ribosome synthesis 1)
- RIN2 (Ras and Rab interactor 2)
- PLIN2 (perilipin 2)
- UPP1 (uridine phosphorylase 1)
- SLC5A3 (solute carrier family 5 member 3)
- S100A10 (S100 calcium binding protein A10)
- RNPS1 (RNA binding protein with serine rich domain 1)
- TPBG (trophoblast glycoprotein)
- UTP3 (UTP3 small subunit processome component)
- CAST (calpastatin)
- ATP1B1 (ATPase Na+/K+ transporting subunit beta 1)
- PCNA (proliferating cell nuclear antigen)
- TCF7L2 (transcription factor 7 like 2)
- TRIM2 (tripartite motif containing 2)
- USP22 (ubiquitin specific peptidase 22)
- CEACAM5 (CEA cell adhesion molecule 5)
- MAT2A (methionine adenosyltransferase 2A)
- CREB1 (cAMP responsive element binding protein 1)
- ZFP36L2 (ZFP36 like 2 zinc finger CCCH-type)
- SDC4 (syndecan 4)
- PNN (pinin, desmosome associated protein)
- HPGD (15-hydroxyprostaglandin dehydrogenase)
- TES (testin LIM domain protein)
- NRIP1 (nuclear receptor interacting protein 1)
- ZBED5 (zinc finger BED-type containing 5)
- HSPA8 (heat shock protein family A (Hsp70) member 8)
- CBR3 (carbonyl reductase 3)
- SRSF7 (serine and arginine rich splicing factor 7)
- SFN (stratifin)
- MALL (mal, T cell differentiation protein like)
- METTL3 (methyltransferase 3, N6-adenosine-methyltransferase complex catalytic subunit)
